CPC002 VCAP 24H-nsc 632839 hydrochloride-10.0
Homo sapiens, Enrichr library LINCS L1000 Chem Pert

Set type: genes differentially expressed after treatment with a drug or compound
Resource: https://clue.io/

Up-regulated or higher (200):
AAGAB, AASS, ABCA1, ABCF2, ACSF2, ACTG1, ADAM11, ADCYAP1, ADH5, AIMP2, AK2, AKAP8L, AKAP9, AKIRIN2-AS1, AKR1A1, AKR1B1, ALDOB, AMT, AMZ2, ANKRA2, ANKRD12, ANXA2P1, ANXA2P2, APEH, APOE,
APPBP2, AQP1, ARF4, ARG2, ARHGAP28, ARHGEF2, ARHGEF3, ASB4, ASIC2, ATG9A, ATP11A, ATP5F1D, ATP6V1C1, ATXN2L, AURKA, BAP1, BBX, BCAN, BCL2L10, BGN, BNC2, BSPRY, BTBD7, BUB1, C11ORF48,
C11orf71, C5, CACNA1D, CACNG5, CALU, CANT1, CAPZA2, CASKIN2, CCDC25, CCDC92, CCHCR1, CCL19, CCL25, CCND1, CCR3, CD81, CD8B, CDC14B, CDC40, CDH15, CDHR1, CDV3, CEACAM1, CEBPD, CEP170,
CEP97, CETN1, CFH, CHD1L, CHMP1B, CHRM5, CHST3, CLEC16A, CLN3, CLN8, COL11A2, COL1A1, COQ8A, CORO2B, CORT, COTL1, CREB1, CREB3L1, CREM, CTBP1, CTBS, DCLK1, DERA, DICER1, DKK3,
DLEU2, DNAI2, DPM2, DPYSL3, EDEM3, EHD3, ENPP1, EP300, ERG, ERGIC3, ERLIN1, ESR1, ETV2, FAM53C, FDFT1, FGF5, FIS1, FKBP1A, FOSL2, FOXF1, FRS2, GABRB3, GAPDH, GBE1, GLRX3,
HADHA, HBB, HEBP1, HEMK1, HIGD1B, HIGD2A, HLA-DRB4, HLF, HLTF, HNF4G, HRC, HSD17B11, HSP90B1, HSPB1, HSPH1, IGSF9B, ITGB3BP, JPT2, KNG1, LAP3, LOXL1, LYRM1, MAGEB2, MAP2K2, MAP3K7,
MBNL1, MELK, MPIG6B, MVB12B, NOX4, NREP, NTRK2, OAT, P4HTM, PACRG, PHGDH, PKP3, PLPP3, POLG2, PRCP, PSMD9, PTK2B, PTPRC, RABL6, RAC2, RALGDS, RETREG2, RGS2, RITA1, RNF167,
RNMT, SH3BP5, SLC37A4, SMC1A, SNHG32, SPACA9, STIMATE, STK10, SYK, TAX1BP1, TBC1D1, TEX41, TMEM258, TMEM97, TP53, TPI1, UBE3B, UBQLN2, VWA7, WASHC3, XBP1, XK, XRCC4, ZNF586, ZNF821

Down-regulated or lower (104):
ABCD1 ADAM5 ADAMTS8 ADRB1 AFF1 AGGF1 AGK ALDH4A1 AMD1 ANAPC5 ANKHD1 ANKRD13C-DT ANO10 ANXA2 ARIH2 ARL4A ASGR2 ATP6V1D ATXN1 AURKA BHMT2 BLMH CACNG1 CACNG2 CADM3
CADM4 CALU CAMSAP1 CCL22 CCPG1 CDC14A CDC14B CDC16 CDK2 CFLAR CHST3 CLEC5A CLUL1 CNOT4 COLQ COPB2 CTNNA1 CTTN DAXX DENND3 DKC1 DNAJC9 DOT1L DUSP3 DZIP3
EGFR ELAVL2 ENC1 FN3K FTSJ1 FXYD7 GABPA GAS7 GFRA3 GPR161 GRK3 GUCY1A2 HMGCS1 HNRNPL HUNK HUS1 IGFBP1 IKBKB ILK INTS3 ITCH ITGAE KCNJ13 KCNJ14 KDM3B
KYAT3 L1CAM LINC01565 LRRC41 LSR MICALL1 MYL9 NET1 NR2E3 NUP210 PAICS PSMG1 PTGER4 PTK2 PTPRC RXYLT1 SMNDC1 SPTAN1 ST3GAL5 STXBP1 TATDN2 TBC1D31 TJP1 TMEM242 TOR1A
UBE3C VIPAS39 ZMYM2 ZMYND11
